# CPC013 NPC 24H-hy-10161-10.0

Organism: Homo sapiens
Source: Enrichr library LINCS L1000 Chem Pert
Set type: genes differentially expressed after treatment with a drug or compound
Resource: https://clue.io/

Up-regulated or higher (156):
ZKSCAN5, SPICE1, CLCNKB, CACNA1G, IL5RA, NOX1, NPAS1, PSMB1, REEP4, TRAM2, NSUN5P1, NPHS1, PSORS1C2, PTPN21, RBKS, TSKU, TAF4, PRKX, BTF3P11, PPP1R14B, ANKRD12, ACVR1B, SYNRG, TCF12, FSD1,
GSAP, RETSAT, SRC, SIGLEC8, TNFRSF11B, PDE3B, RAB3GAP1, RPAP1, ACAD8, AP1S1, MYCBP2, PRX, KRIT1, DEPTOR, HEXB, CRELD2, ATP1B1, TCF3, DICER1, RREB1, ZNF451, ARHGAP12, IL12A, HACL2, OCEL1,
COPZ1, OSM, KCND3, IGKC, CACNB2, GFI1, TGM2, IPO7, NUDT9, MLEC, TM4SF1, HUS1, PIP, KCNMA1, PKLR, CCND2, AKR1C3, CSK, UBR7, PSMD10, NPHP4, TCP10L, KCNQ2, TFAP2A, UGCG,
NUBP2, C2CD2, LOC100170939, ZNF331, PIP4K2A, NFIB, NPEPL1, TCEAL4, MDN1, KIF22, NOP14-AS1, LOC100507009, DYRK3, PLA2G2E, IPPK, LOC100508797, SFRP1, SCCPDH, ITPK1, MVB12B, CTSE, METTL4, WSB1, NR4A3, ARMC6,
KLHL9, MAP2K3, MPZL1, DNMT1, ARHGEF12, FERMT2, CDH3, PLIN3, NPAS2, KLHL27, ITSN1, INTS9, SERPINB13, NRXN3, TBC1D1, PRPF4, LOXL2, ARHGEF10, POLR2I, GINS3, ACD, RPA1, EP300, LOC100507619, SPINK2,
MLNR, IGHM, MIS18A, NSUN5, LAP3, TJAP1, ITGB1BP1, NPDC1, KDM4B, NPHP1, CEP104, ICOS, CCNC, TAF6, MBNL1, MRPS12, XK, HUWE1, NRXN2, TBXA2R, SEC63, COMMD8, FBLN2, ITGBL1, PPFIBP1,
PRKCH, ITGA2B, HUNK, NEU2, NFKBIB, NOC2L

Down-regulated or lower (121):
ATXN7L1, GTF2H4, CD59, COL10A1, RPP38, CCN2, AMACR, EPAS1, DKK3, DPT, CEP83, ATP2A3, SLC2A6, DHRS2, FAM163A, ADAMTS2, COBLL1, EXOC3, UTP14A, CD27, PPP1R17, COL11A1, FAM149B1, ABCC3, CAMKK2,
GHRHR, ETV5, PRKACA, DEPDC5, TBP, COL16A1, NR2F6, COL5A3, ARHGAP35, DHRS9, CADM4, NPBWR2, RARB, CPLANE1, RUVBL1, H4C4, HMGCS1, PPP4C, COL8A1, CENPN, COPB2, CDKN2D, ST3GAL6, GAPVD1, ASPH,
GATA4, ETS2, BTC, PNLIPRP2, EPS8, DYRK1B, HFE, GFRA2, CALR, CGRRF1, CREBBP, CPNE6, TSPAN4, DNAJC9, FMO2, CABP1, PIK3R4, REX1BD, ABLIM1, PMPCA, CHRNA1, ACSBG1, ITGB3, CEBPE, CALM1,
UTP25, DNAL4, ASAP3, ZNF862, CPNE1, DFFB, CYP1A1, SLC35F6, HDAC6, CORO1A, PMP22, ZNF91, APRT, EGR4, ADH7, AGBL5, BHLHE40, HCG4, C1GALT1, RETREG2, YJU2, RITA1, NPR2, EPX, CAV1,
CREB1, BABAM2, FERMT2, BCLAF1, BMP1, BCAT1, ADCY2, GYS1, LINC00574, DLK2, ERMP1, APBB2, MAPKAPK5, AKT1, EGR1, GAPDH, HTR3B, CYP17A1, ETV6, CSPG4, ESS2
